Gene set: terconazole-4583
Species: Homo sapiens
Database: Harmonizome dataset CMAP Signatures of Differentially Expressed Genes for Small Molecules
Set type: small molecule perturbation
Association: gene-small molecule associations by differential expression of gene following small molecule perturbation
Measurement: gene expression by microarray

Increased expression (100):
- NFRKB (nuclear factor related to kappaB binding protein)
- REEP2 (receptor accessory protein 2)
- NFIB (nuclear factor I B)
- IL1RAP (interleukin 1 receptor accessory protein)
- H3C7 (H3 clustered histone 7)
- CYB5R2 (cytochrome b5 reductase 2)
- NTF3 (neurotrophin 3)
- NEK9 (NIMA related kinase 9)
- PHF20 (PHD finger protein 20)
- HEMK1 (HemK methyltransferase 1, mitochondrial release factors N(5)-glutamine)
- ELF3 (E74 like ETS transcription factor 3)
- NSUN6 (NOP2/Sun RNA methyltransferase 6)
- CRY2 (cryptochrome circadian regulator 2)
- MLLT10 (MLLT10 histone lysine methyltransferase DOT1L cofactor)
- GRM2 (glutamate metabotropic receptor 2)
- CLCN4 (Cl-/H+ antiporter 4)
- BCL2 (BCL2 apoptosis regulator)
- CD24 (CD24 molecule)
- AFF4 (ALF transcription elongation factor 4)
- ZNF286A (zinc finger protein 286A)
- RNGTT (RNA guanylyltransferase and 5'-phosphatase)
- ENOX1 (ecto-NOX disulfide-thiol exchanger 1)
- LIMD1 (LIM domain containing 1)
- WSB1 (WD repeat and SOCS box containing 1)
- C1QTNF3 (C1q and TNF related 3)
- CROCCP3 (CROCC pseudogene 3)
- MLX (MAX dimerization protein MLX)
- CAMKMT (calmodulin-lysine N-methyltransferase)
- ST7L (suppression of tumorigenicity 7 like)
- PTCRA (pre T cell antigen receptor alpha)
- RPS6KB1 (ribosomal protein S6 kinase B1)
- CWF19L1 (CWF19 like cell cycle control factor 1)
- CAV2 (caveolin 2)
- NPR2 (natriuretic peptide receptor 2)
- CALML4 (calmodulin like 4)
- INSIG1 (insulin induced gene 1)
- RAB6A (RAB6A, member RAS oncogene family)
- ASPHD1 (aspartate beta-hydroxylase domain containing 1)
- PIP5K1A (phosphatidylinositol-4-phosphate 5-kinase type 1 alpha)
- NUP160 (nucleoporin 160)
- PDE4D (phosphodiesterase 4D)
- SH3BP2 (SH3 domain binding protein 2)
- TAS2R1 (taste 2 receptor member 1)
- SLC7A8 (solute carrier family 7 member 8)
- TRIO (trio Rho guanine nucleotide exchange factor)
- MET (MET proto-oncogene, receptor tyrosine kinase)
- MBNL3 (muscleblind like splicing regulator 3)
- C8orf44 (chromosome 8 putative open reading frame 44)
- CCNG2 (cyclin G2)
- CHRNB1 (cholinergic receptor nicotinic beta 1 subunit)
- CA5B (carbonic anhydrase 5B)
- SNRNP200 (small nuclear ribonucleoprotein U5 subunit 200)
- FRMD8 (FERM domain containing 8)
- ATAD2B (ATPase family AAA domain containing 2B)
- SPRED2 (sprouty related EVH1 domain containing 2)
- AP1S1 (adaptor related protein complex 1 subunit sigma 1)
- DCTN1 (dynactin subunit 1)
- TTLL1 (TTL family tubulin polyglutamylase complex subunit L1)
- ZNF227 (zinc finger protein 227)
- DTX3 (deltex E3 ubiquitin ligase 3)
- RBMS2 (RNA binding motif single stranded interacting protein 2)
- CREM (cAMP responsive element modulator)
- SQLE (squalene epoxidase)
- EMC1 (ER membrane protein complex subunit 1)
- ETV1 (ETS variant transcription factor 1)
- DNAAF1 (dynein axonemal assembly factor 1)
- KLF4 (KLF transcription factor 4)
- PAK1 (p21 (RAC1) activated kinase 1)
- LYVE1 (lymphatic vessel endothelial hyaluronan receptor 1)
- PLEKHS1 (pleckstrin homology domain containing S1)
- HNMT (histamine N-methyltransferase)
- CCDC186 (coiled-coil domain containing 186)
- SETD1A (SET domain containing 1A, histone lysine methyltransferase)
- IGHMBP2 (immunoglobulin mu DNA binding protein 2)
- ESRRG (estrogen related receptor gamma)
- TBC1D30 (TBC1 domain family member 30)
- TBX6 (T-box transcription factor 6)
- STS (steroid sulfatase)
- MTCL2 (microtubule crosslinking factor 2)
- PKNOX2 (PBX/knotted 1 homeobox 2)
- NXPE3 (neurexophilin and PC-esterase domain family member 3)
- RPS28 (ribosomal protein S28)
- CWH43 (cell wall biogenesis 43 C-terminal homolog)
- GLRB (glycine receptor beta)
- SNX13 (sorting nexin 13)
- ZNF74 (zinc finger protein 74)
- ING4 (inhibitor of growth family member 4)
- SLC30A5 (solute carrier family 30 member 5)
- PLD1 (phospholipase D1)
- GPM6B (glycoprotein M6B)
- DOCK6 (dedicator of cytokinesis 6)
- CAMK2B (calcium/calmodulin dependent protein kinase II beta)
- UTP18 (UTP18 small subunit processome component)
- TRPC1 (transient receptor potential cation channel subfamily C member 1)
- EGR2 (early growth response 2)
- SYDE1 (synapse defective Rho GTPase activating protein 1)
- LDLR (low density lipoprotein receptor)
- ZNF268 (zinc finger protein 268)
- HNF1B (HNF1 homeobox B)
- SULT2B1 (sulfotransferase family 2B member 1)

Decreased expression (96):
- PDE6B (phosphodiesterase 6B)
- OASL (2'-5'-oligoadenylate synthetase like)
- MLYCD (malonyl-CoA decarboxylase)
- ITPKB (inositol-trisphosphate 3-kinase B)
- ADAMTS3 (ADAM metallopeptidase with thrombospondin type 1 motif 3)
- TOP6BL (TOP6B like initiator of meiotic double strand breaks)
- OR2F1 (olfactory receptor family 2 subfamily F member 1)
- IREB2 (iron responsive element binding protein 2)
- LY6D (lymphocyte antigen 6 family member D)
- NDP (norrin cystine knot growth factor NDP)
- LMTK1 (lemur tail kinase 1)
- MYO1F (myosin IF)
- IL17RB (interleukin 17 receptor B)
- TAF15 (TATA-box binding protein associated factor 15)
- CINP (cyclin dependent kinase 2 interacting protein)
- SUGCT (succinyl-CoA:glutarate-CoA transferase)
- ZNF222 (zinc finger protein 222)
- VPS33A (VPS33A core subunit of CORVET and HOPS complexes)
- H3C3 (H3 clustered histone 3)
- MITF (melanocyte inducing transcription factor)
- SLC46A3 (solute carrier family 46 member 3)
- HERC3 (HECT and RLD domain containing E3 ubiquitin protein ligase 3)
- MFSD12 (major facilitator superfamily domain containing 12)
- CLCA1 (chloride channel accessory 1)
- ARHGEF16 (Rho guanine nucleotide exchange factor 16)
- TSC22D4 (TSC22 domain family member 4)
- PDE6C (phosphodiesterase 6C)
- PDK4 (pyruvate dehydrogenase kinase 4)
- SYCP2 (synaptonemal complex protein 2)
- LRP5L (LDL receptor related protein 5 like (pseudogene))
- SCIN (scinderin)
- MGP (matrix Gla protein)
- SH3TC1 (SH3 domain and tetratricopeptide repeats 1)
- CNTNAP3B (contactin associated protein family member 3B)
- H2AJ (H2A.J histone)
- CDK6 (cyclin dependent kinase 6)
- PAK6 (p21 (RAC1) activated kinase 6)
- ERN2 (endoplasmic reticulum to nucleus signaling 2)
- EN2 (engrailed homeobox 2)
- ZNF334 (zinc finger protein 334)
- CDADC1 (cytidine and dCMP deaminase domain containing 1)
- PXMP4 (peroxisomal membrane protein 4)
- SNPH (syntaphilin)
- ARHGAP10 (Rho GTPase activating protein 10)
- TRAPPC14 (trafficking protein particle complex subunit 14)
- PELP1 (proline, glutamate and leucine rich protein 1)
- VGF (VGF nerve growth factor inducible)
- DRC4 (dynein regulatory complex subunit 4)
- ZCWPW1 (zinc finger CW-type and PWWP domain containing 1)
- ZNF197 (zinc finger protein 197)
- PPP1R3C (protein phosphatase 1 regulatory subunit 3C)
- MAGEF1 (MAGE family member F1)
- LIME1 (Lck interacting transmembrane adaptor 1)
- POLH (DNA polymerase eta)
- IFIT3 (interferon induced protein with tetratricopeptide repeats 3)
- RAB3IL1 (RAB3A interacting protein like 1)
- SPTLC3 (serine palmitoyltransferase long chain base subunit 3)
- AGMAT (agmatinase (putative))
- ZNF343 (zinc finger protein 343)
- CNNM1 (cyclin and CBS domain divalent metal cation transport mediator 1)
- IFNA14 (interferon alpha 14)
- LTB4R (leukotriene B4 receptor)
- PLEKHG6 (pleckstrin homology and RhoGEF domain containing G6)
- TCTN1 (tectonic family member 1)
- ZNF702P (zinc finger protein 702, pseudogene)
- NOTCH1 (notch receptor 1)
- PPL (periplakin)
- DCUN1D2 (defective in cullin neddylation 1 domain containing 2)
- NPIPB3 (nuclear pore complex interacting protein family member B3)
- TAOK1 (TAO kinase 1)
- TIAM2 (TIAM Rac1 associated GEF 2)
- CAPN5 (calpain 5)
- H2BC14 (H2B clustered histone 14)
- ZNF813 (zinc finger protein 813)
- BMP15 (bone morphogenetic protein 15)
- LYRM9 (LYR motif containing 9)
- ELAVL3 (ELAV like RNA binding protein 3)
- RAB36 (RAB36, member RAS oncogene family)
- ACVR2B (activin A receptor type 2B)
- MEGF8 (multiple EGF like domains 8)
- IKZF5 (IKAROS family zinc finger 5)
- CREB5 (cAMP responsive element binding protein 5)
- CPNE7 (copine 7)
- DBF4B (DBF4B-CDC7 kinase regulatory subunit)
- H1-3 (H1.3 linker histone, cluster member)
- DDN (dendrin)
- PICK1 (protein interacting with PRKCA 1)
- CXCL3 (C-X-C motif chemokine ligand 3)
- ADGRB2 (adhesion G protein-coupled receptor B2)
- DNAJC28 (DnaJ heat shock protein family (Hsp40) member C28)
- C1S (complement C1s)
- IRF2BP1 (interferon regulatory factor 2 binding protein 1)
- RPL23AP32 (ribosomal protein L23a pseudogene 32)
- TINAGL1 (tubulointerstitial nephritis antigen like 1)
- C22orf46P (chromosome 22 open reading frame 46, pseudogene)
- ZNF747 (zinc finger protein 747)
